Organism: Homo sapiens
Source: Enrichr library LINCS L1000 Chem Pert
Set type: genes differentially expressed after treatment with a drug or compound
Resource: https://clue.io/

Up-regulated or higher (162):
HUNK, MTCL1, NUDT9, DMWD, EDEM3, HMBS, NR0B1, NRXN2, ITGA4, ITCH, ACAA2, CEP68, KDELR2, ATP2B1, PAX8, TSSK2, ZNF195, KIAA0319, IL27RA, MIS18A, ZNF329, CLCNKB, IFT81, NR0B2, CHML,
TBC1D1, HNF4A, NAXD, C2orf68, CAND1, DCAF6, CCND2, ADH5, ASPH, KCNA2, ACSBG1, ADRA1A, ALG12, CROCCP3, CAPG, FHL2, NR3C1, ENDOU, CALY, FRMD4A, PIGF, ABI2, ATP1B2, DDX31, COPS8,
NFIB, PPP2R5D, ING1, ARF4, GCLC, CEP76, CCL22, CCKAR, C2orf72, BMAL1, LRTM1, JPT2, KBTBD11, CSK, CLU, ATOSB, RAB3GAP2, CH25H, COX7C, PGRMC1, CACTIN, ART3, CGREF1, PKP3, CMTM6,
FGFR3, TRAM2, MAPRE3, HAVCR1, CARMIL1, CDC14B, SYNRG, MPZL1, TAF4, CCL2, TIMM44, BTBD7, CPA2, GNG5, FBXL12, KARS1, ITGB4, CLCN4, AKR1B1, CD84, KCNA10, AHCYL2, LOX, ARHGAP35, NABP1,
MIA2, ADAMTS7, FTSJ1, ASAP2, KAT8, DTNA, AKTIP, IL16, GMFB, ENPP1, BICD1, TPI1, IMPG1, EN1, MPP3, ERG, ALDH3B1, ENSA, CEP85, IDH3B, IPO9, AAGAB, MAP3K3, SHTN1, MTHFR,
CCL19, ISG20L2, RAD50, TAF1A, CRBN, BCKDHB, NPHS1, NOX1, DRD1, APOOL, ANXA2P2, ADCYAP1, ASB4, ECPAS, IFNA2, ATP2A3, HUS1, ADAM28, ATP6V0A1, ASMTL, DENR, TCEAL4, PPP1CA, BABAM2, DSG2,
PSORS1C2, FSD1, BATF, CYP51A1, CCND3, EBF2, LDAH, ANXA2P1, MEFV, INF2, INPP5B, KCNMA1

Down-regulated or lower (120):
- ZNF451 (zinc finger protein 451)
- NRAS (NRAS proto-oncogene, GTPase)
- CD4 (CD4 molecule)
- SNTB2 (syntrophin beta 2)
- GGA1 (golgi associated, gamma adaptin ear containing, ARF binding protein 1)
- PIK3C3 (phosphatidylinositol 3-kinase catalytic subunit type 3)
- BABAM2 (BRISC and BRCA1 A complex member 2)
- SPINK2 (serine peptidase inhibitor Kazal type 2)
- PPP1R14B (protein phosphatase 1 regulatory inhibitor subunit 14B)
- ARL1 (ARF like GTPase 1)
- HEMK1 (HemK methyltransferase 1, mitochondrial release factors N(5)-glutamine)
- GFPT1 (glutamine--fructose-6-phosphate transaminase 1)
- ATP2C1 (ATPase secretory pathway Ca2+ transporting 1)
- BMP15 (bone morphogenetic protein 15)
- SSTR3 (somatostatin receptor 3)
- GFER (growth factor, augmenter of liver regeneration)
- PGRMC1 (progesterone receptor membrane component 1)
- ICAM3 (intercellular adhesion molecule 3)
- FST (follistatin)
- EPB41L2 (erythrocyte membrane protein band 4.1 like 2)
- AMBN (ameloblastin)
- CDK9 (cyclin dependent kinase 9)
- CEP57 (centrosomal protein 57)
- GAR1 (GAR1 ribonucleoprotein)
- RNASEH2A (ribonuclease H2 subunit A)
- CHMP6 (charged multivesicular body protein 6)
- NR2C2 (nuclear receptor subfamily 2 group C member 2)
- RFX5 (regulatory factor X5)
- HFE (homeostatic iron regulator)
- AGK (acylglycerol kinase)
- PFKL (phosphofructokinase, liver type)
- PLOD2 (procollagen-lysine,2-oxoglutarate 5-dioxygenase 2)
- PCM1 (pericentriolar material 1)
- MNAT1 (MNAT1 component of CDK activating kinase)
- RGS5 (regulator of G protein signaling 5)
- CYP3A43 (cytochrome P450 family 3 subfamily A member 43)
- EED (embryonic ectoderm development)
- SESN1 (sestrin 1)
- CLEC16A (C-type lectin domain containing 16A)
- SLC22A1 (solute carrier family 22 member 1)
- HOXA6 (homeobox A6)
- CENPC (centromere protein C)
- KRT10 (keratin 10)
- COG7 (component of oligomeric golgi complex 7)
- SOX11 (SRY-box transcription factor 11)
- BEX4 (brain expressed X-linked 4)
- ANO10 (anoctamin 10)
- MELK (maternal embryonic leucine zipper kinase)
- MFSD1 (major facilitator superfamily domain containing 1)
- EML3 (EMAP like 3)
- TSPAN3 (tetraspanin 3)
- RAI14 (retinoic acid induced 14)
- GNPDA1 (glucosamine-6-phosphate deaminase 1)
- KCNJ12 (potassium inwardly rectifying channel subfamily J member 12)
- HSPH1 (heat shock protein family H (Hsp110) member 1)
- COPB2 (coat protein complex I subunit beta 2)
- ARF1 (ARF GTPase 1)
- RFPL2 (ret finger protein like 2)
- GAL (galanin and GMAP prepropeptide)
- CDC37 (cell division cycle 37, HSP90 cochaperone)
- DNAJC4 (DnaJ heat shock protein family (Hsp40) member C4)
- HSP90AB1 (heat shock protein 90 alpha family class B member 1)
- RBPJ (recombination signal binding protein for immunoglobulin kappa J region)
- EDA2R (ectodysplasin A2 receptor)
- BRD4 (bromodomain containing 4)
- PLXNA1 (plexin A1)
- SRPK3 (SRSF protein kinase 3)
- HSD17B11 (hydroxysteroid 17-beta dehydrogenase 11)
- NQO2 (N-ribosyldihydronicotinamide:quinone dehydrogenase 2)
- TLCD3A (TLC domain containing 3A)
- SLC29A1 (solute carrier family 29 member 1 (Augustine blood group))
- GUF1 (GTP binding elongation factor GUF1)
- ARL6IP4 (ARF like GTPase 6 interacting protein 4)
- CTSH (cathepsin H)
- EGFR (epidermal growth factor receptor)
- SEC61A2 (SEC61 translocon subunit alpha 2)
- ARHGAP35 (Rho GTPase activating protein 35)
- APRT (adenine phosphoribosyltransferase)
- CRYZL1 (crystallin zeta like 1)
- GADD45A (growth arrest and DNA damage inducible alpha)
- CNOT4 (CCR4-NOT transcription complex subunit 4)
- SMC1A (structural maintenance of chromosomes 1A)
- BCAN (brevican)
- ANK1 (ankyrin 1)
- RAD9A (RAD9 checkpoint clamp component A)
- RAB11FIP2 (RAB11 family interacting protein 2)
- RFX1 (regulatory factor X1)
- ITGB3BP (integrin subunit beta 3 binding protein)
- PODXL (podocalyxin like)
- AP3S2 (adaptor related protein complex 3 subunit sigma 2)
- CDK6 (cyclin dependent kinase 6)
- GM2A (ganglioside GM2 activator)
- HPCAL4 (hippocalcin like 4)
- ERGIC3 (ERGIC and golgi 3)
- BSPRY (B-box and SPRY domain containing)
- SIKE1 (suppressor of IKBKE 1)
- DNAJA3 (DnaJ heat shock protein family (Hsp40) member A3)
- TRIM23 (tripartite motif containing 23)
- ZNF586 (zinc finger protein 586)
- RPL18 (ribosomal protein L18)
- SLC38A6 (solute carrier family 38 member 6)
- EHD2 (EH domain containing 2)
- GPD2 (glycerol-3-phosphate dehydrogenase 2)
- ZNHIT2 (zinc finger HIT-type containing 2)
- HS3ST1 (heparan sulfate-glucosamine 3-sulfotransferase 1)
- ATXN7L1 (ataxin 7 like 1)
- OXA1L (OXA1L mitochondrial inner membrane insertase)
- NYX (nyctalopin)
- EP300 (EP300 lysine acetyltransferase)
- ZSCAN12 (zinc finger and SCAN domain containing 12)
- SCP2 (sterol carrier protein 2)
- FKBP4 (FKBP prolyl isomerase 4)
- LPGAT1 (lysophosphatidylglycerol acyltransferase 1)
- CD7 (CD7 molecule)
- PTPRK (protein tyrosine phosphatase receptor type K)
- C12orf43 (chromosome 12 open reading frame 43)
- KCNF1 (potassium voltage-gated channel modifier subfamily F member 1)
- IGHM (immunoglobulin heavy constant mu)
- BCL7A (BAF chromatin remodeling complex subunit BCL7A)
- LRP10 (LDL receptor related protein 10)

Gene list: CPC006 U937 6H-dorsomorphin dihydrochloride-10.0
